# GPR161

Organism: Homo sapiens
Source: Harmonizome dataset CM4AI KOLF21J CRISPRi Gene Perturbation Atlas
Set type: gene perturbation
Association: gene-gene perturbation associations by differential expression of gene A following perturbation of gene B
Measurement: gene expression by RNA-seq

G protein-coupled receptor 161. Upon ligand binding, G protein-coupled receptors, such as GPR161, activate cytoplasmic G proteins (see GNAS, MIM 139320), allowing the receptors to transduce extracellular signals across the plasma membrane into the cell. Phosphorylation of the receptor attenuates signaling (Matteson et al., 2008 [PubMed 18250320]).[supplied by OMIM, Aug 2008] (NCBI Entrez Gene Database, 23432)

Increased expression (258):
SLC5A9, ZNF467, TNNT3, GLYAT, TM4SF20, UCP1, DSG3, ARHGAP36, UCN2, ADAD2, NRROS, THRSP, BTLA, PON1, SCG2, SLC26A7, NIPSNAP3B, CD19, SPINK4, CYP2E1, NANOS3, DNASE1L3, CRB1, UGT1A5, UGT1A8,
GNAT3, NLRP10, ZNF804B, KIAA1755, FGF6, TMEM184A, RASGRF1, FXYD3, KRTAP13-4, CD34, APOA5, GPD1, C5orf46, PNLDC1, TMC2, FSCN2, LCN15, OCM2, CD68, CPB2, RLN3, LGI1, LRRC61, CYP26A1, LGALS4,
HLA-DPA1, AHSG, CSNK2A2IP, H1-6, ERVW-1, ALDOB, PTH1R, LTB4R2, MYH4, CXCL13, SPRR2F, FMOD, FOXN4, TMPRSS4, ERFE, GARIN1A, CIMIP2A, ERLN, FAM240C, FAM240A, LOC124904542, H3C14, SERTM2, LY6L, HOATZ,
DNAAF6, FBXW10B, KHDC1L, KCND3, CLEC3A, SERTAD4, PTGDR2, LGALS7B, C5orf58, PCDHB13, SPMAP1, TPBGL, FOXQ1, ABCC2, SRMS, TMEM235, CDK5R2, SAMD9L, F5, PRDM7, DYNAP, HNF1B, ACE2, WNT9B, GDF6,
OR10AG1, PTH, SAA2, FGF23, ANXA1, PAG1, SHARPIN, ZNF703, DNAH10, UBQLNL, LYG1, VAV1, CDHR5, LCN1, DLX1, KCNK9, KRT15, KRTAP5-11, ERMN, ESAM, APOH, CA5A, SDS, CCDC152, AMH,
WFDC8, HMGCS2, SVOP, TRIM55, FSHR, ENTPD3, KLK12, IFNL4, CNGB3, GRIN3A, UTS2R, MAB21L3, SLC6A17, EPHA5, AKNAD1, SPATA22, SLC6A12, CD244, CTXN2, PTPN20, ALOXE3, NGFR, AQP1, DAND5, MST1,
KCNJ15, SMPD3, BHMT, HLA-DMB, CLEC18B, CD8B, SYTL4, BHLHA15, GOLGA8O, TMEM156, LY6G6C, RGPD5, ADRA1B, PADI4, SCN3A, ITLN1, TBC1D28, TMPPE, HMGB4, LRRC25, LY6G6D, MZB1, ZMYND15, SLC25A38, C1orf105,
COL11A2, MAPK15, PTGDR, MYADML2, IMPDH2, EPHX4, TRAF1, NTNG1, FBXO7, ERGIC1, NCOA1, HLA-DQB1, RHOT1, LAG3, CDAN1, GLIPR2, TMOD4, OPTC, GJA4, PEBP4, APOB, ZNF471, TPH1, KLK7, GPRASP1,
TNPO2, HMGN2, GRHPR, SMS, SNRPB, SKIL, EMC4, PCDH17, ZNF772, ATF1, TMEM8B, PNMA8B, ARMC12, CBX8, NAA38, SNX4, ATP8A2, RBBP6, FIBP, RIOK2, LIN7B, CEP63, BEX2, BBOX1, FLT3LG,
TOMM70, MACC1, GNG2, DENR, TSLIG3B, OTUB1, PIGU, SRRM4, NFATC4, PSMA4, FANCM, PSMC3IP, PTPRS, C5orf24, TOPORS, CHAC2, TENT5A, ASPHD2, FBF1, FNBP1, KCNIP2, ARFGEF1, EIF3H, BRI3BP, AKNA,
FMN2, XRCC6, NHS, ATP5F1E, TRIM47, KLF16, APELA, ST6GALNAC6

Decreased expression (160):
FGF8, CCNB3, MYO7A, ZC3H11A, HLF, PIK3IP1, LOX, ZDHHC11B, CYP2C18, SMPDL3A, F2RL2, PCDHA5, DUSP15, TRIL, ASMT, RAMP3, CILP2, TSKS, KCNJ11, FGF18, KCTD11, DLX4, PSORS1C1, TRPM8, IFIH1,
PRSS50, CCDC17, ADGRB2, FCRLB, VEGFD, GDPD4, TRHR, CDKN2A, PLAC8, GFY, HLA-G, TMEM190, IGSF23, KY, CFAP45, VSTM1, HLA-DRA, PRG4, NPIPA7, NR1I3, DRD3, ESR1, CHRNA9, VSIG10, TUBB4A,
SETD5, ZNF185, CUL9, CCDC88B, KANK4, GBGT1, ZNF572, RGPD6, FUT9, ZDHHC23, PPA2, SERGEF, FAT4, ZNF562, TRIM62, GHRL, KRABD4, IL15, CMC1, PCMTD2, MARCHF4, TSPYL4, GMEB1, UTP18, SLC47A2,
NATD1, PDCL2, NIBAN3, BFAR, AGA, FBXO11, SHISA6, RELA, NGF, FCGR2A, TENT4B, SOX4, RAB11A, FAM110A, DGCR6L, LSMEM1, CPED1, FUT1, SAMD14, PYGM, ELN, CNTN2, SERPINF2, ANKRD44, PTDSS1,
PCSK2, CLC, PANK4, DEPDC5, GSDMD, PIM1, GAS2L3, ZNF510, EDA2R, TMEM255B, NUP37, MANEA, SPATA7, PPT1, BUD31, GPN3, PYCR2, SLC25A27, ARHGEF10L, CLIC2, RECQL, RCSD1, FPGT, ACE, SPATC1,
PRKCI, BAK1, ENOSF1, MRPL12, HJURP, SGCE, PSMC6, KREMEN1, THOP1, TMEM120A, RABAC1, DBNDD1, BRK1, MIX23, CAMK2G, IL1RAPL1, CXorf38, ZMYM3, RARG, TMEM120B, NUP43, RPP30, NAXE, ZDHHC18, ZSCAN20,
CABYR, PCDHGA6, DGKG, ACOT6, EIF2AK1, TATDN3, CMC4, MRRF, ZNF154, MIF4GD
